# Genes Changed In Cerebellum Of Dox Treated FRDAkd Vs WT Mice At 12 Wk GSE98790

Organism: Mus musculus
Source: Enrichr library HDSigDB Mouse 2021
Set type: gene signatures collected for Huntington's disease research
Resource: https://www.hdinhd.org/

Genes (140):
Dld, Cav1, Aldh1l1, Fbxl3, Lpar1, Icam1, Zcchc3, Rac3, Ptpra, Rbm3, Hnrnpdl, Cd70, Lgals3bp, Rgs16, Zfp36l1, C4b, Pabpc1, Clcn3, Slc16a8, Ptges3, Matk, Nol4, Hpca, Slc25a15, Rb1,
Celf2, Ctnnd2, Etnppl, Snx4, Cnksr2, Dazap2, Rnf5, Ndrg2, Bmpr1a, Ythdf2, Fam234a, Fxn, Aph1b, Scnn1g, Acadsb, Rab10, Cacna1g, Rab31, Ywhae, Hadhb, Sh3bgrl, Prep, Acaa2, Grb14, Dcn,
Cpsf4l, Rarb, Trem2, Ghitm, Timmdc1, Itgb1bp1, Lypd6, Ube2d3, Setx, Faim2, Tmem169, S100b, Hfe, Igfbp6, Tyrobp, Pcsk2, Pfkl, Vat1l, Gpr17, Cyb5r3, Usp39, Lcn2, Fxyd6, Dcaf7, Steap1,
Taf13, Fmod, Sparcl1, Eif4ebp1, Zbtb18, LTO1, Hcfc1, Mgst1, Asic2, Add1, Tspan17, C1galt1c1, Tmem176b, Selenop, Sncg, Reep6, Ednrb, Cabp2, Rnf11, Mreg, Tceal1, Polr1f, Gabarapl2, Insig1, Rhobtb2,
Lypd1, Taf11, Dpp3, Fgfbp3, Gstm2, Pgrmc1, Nap1l5, Zic3, Idh2, Dynlt3, Laptm5, Etfa, Rdh5, Gna12, Gpx3, Gnaq, Pgm1, Lgals3, Atp6v1a, Lpl, Ide, Epm2aip1, Slc23a2, Slc38a5, Ppt1,
Cirbp, Il33, Vcam1, Sptssa, Vps29, Slc6a13, Sltm, Cib2, Marcksl1, Tnc, Slco1c1, Dst, Aldh6a1, Asns, Olfml1

Study: GSE98790
